Gene list: Mavorixafor
Species: Homo sapiens
Database: Enrichr library Proteomics Drug Atlas 2023
Set type: proteins whose abundance changes after treatment with a compound
Resource: https://www.nature.com/articles/s41587-022-01539-0

Up-regulated or higher (147):
ABHD3, ACSL6, ADGRF1, ALDH1A1, ALDH1A2, ALDH1A3, ALDOC, ANLN, APOB, APOL2, ARFGAP3, ARL4C, ARL4D, ATXN7L2, B4GALT5, BLZF1, BRD10, C2CD4C, CCNA1, CCNE2, CD63, CDK10, CDK6, CECR2, CEP295,
CLCN7, COL12A1, CPA4, CYB5B, DCBLD1, DESI2, DLST, DONSON, DST, DUOX1, DXO, E2F7, EEF2, EGFR, ELF3, ELK3, EMB, EPB41L1, EXT1, FDFT1, FGFBP1, FGFR2, FHL2, GALNS, GDA,
GDF15, GEM, GLI2, HAS3, HIF1A, HIVEP2, HOXB4, IFITM3, IREB2, IRS2, ITGB4, ITM2B, ITM2C, KCNN4, KDM3A, KIF3C, KMT2C, LAPTM4A, LIMCH1, LMBRD1, LOXL2, LRP10, LYST, MGAT1, MGAT4B,
MPV17L2, MPZL2, MSMO1, MSRB2, MT2A, NARF, NBR1, NCOA4, NDFIP1, NDFIP2, NOTCH3, P2RX4, P4HA1, PABPN1, PARP16, PBLD, PCDH1, PDE9A, PDK1, PIP, PLCB4, PMPCA, PPP4C, PRAG1, PTP4A1,
PTP4A2, PTTG1IP, PXN, RBMS1, RBMS2, RCAN3, RNF13, RNF130, RRM2, SCD, SDCBP, SEMA7A, SERINC3, SERPINC1, SH3BP4, SLC11A2, SLC16A6, SLC17A5, SLC2A1, SLC35F6, SLC38A10, SLC38A2, SMAD3, SMTN, SNTB1,
SOX13, SPATA2L, SPRED2, STMN3, TAX1BP1, TCOF1, TIMP2, TINAGL1, TK1, TM7SF2, TMEM200A, TMEM59, TNFRSF10D, TNFRSF6B, TNFSF9, TNS4, TSPAN3, TTYH3, VSIR, WNT16, XBP1, ZNF16

Down-regulated or lower (142):
- RPF1 (ribosome production factor 1 homolog)
- CHID1 (chitinase domain containing 1)
- MMP15 (matrix metallopeptidase 15)
- MT1F (metallothionein 1F)
- FECH (ferrochelatase)
- QSOX2 (quiescin sulfhydryl oxidase 2)
- POLE2 (DNA polymerase epsilon 2, accessory subunit)
- TPM1 (tropomyosin 1)
- RTEL1 (regulator of telomere elongation helicase 1)
- STON2 (stonin 2)
- PDCD5 (programmed cell death 5)
- HSPA1L (heat shock protein family A (Hsp70) member 1 like)
- ZNF250 (zinc finger protein 250)
- PPT1 (palmitoyl-protein thioesterase 1)
- NDUFS7 (NADH:ubiquinone oxidoreductase core subunit S7)
- PRIM2 (DNA primase subunit 2)
- ABCC9 (ATP binding cassette subfamily C member 9)
- DOLK (dolichol kinase)
- AP5M1 (adaptor related protein complex 5 subunit mu 1)
- MYH3 (myosin heavy chain 3)
- TBX3 (T-box transcription factor 3)
- MDM4 (MDM4 regulator of p53)
- NDUFS6 (NADH:ubiquinone oxidoreductase subunit S6)
- GEMIN7 (gem nuclear organelle associated protein 7)
- BAG1 (BAG cochaperone 1)
- POLE (DNA polymerase epsilon, catalytic subunit)
- ZNF57 (zinc finger protein 57)
- CDPF1 (cysteine rich DPF motif domain containing 1)
- MAK16 (MAK16 homolog)
- POLR3F (RNA polymerase III subunit F)
- IFT80 (intraflagellar transport 80)
- IQCE (IQ motif containing E)
- KMT2E (lysine methyltransferase 2E (inactive))
- SCNM1 (sodium channel modifier 1)
- DKK1 (dickkopf Wnt signaling pathway inhibitor 1)
- POLR3C (RNA polymerase III subunit C)
- TYW1 (tRNA-yW synthesizing protein 1 homolog)
- SLC7A11 (solute carrier family 7 member 11)
- CCN3 (cellular communication network factor 3)
- MRPL51 (mitochondrial ribosomal protein L51)
- NDUFA2 (NADH:ubiquinone oxidoreductase subunit A2)
- HYLS1 (HYLS1 centriolar and ciliogenesis associated)
- SDHB (succinate dehydrogenase complex iron sulfur subunit B)
- CHCHD4 (coiled-coil-helix-coiled-coil-helix domain containing 4)
- PPAT (phosphoribosyl pyrophosphate amidotransferase)
- CKM (creatine kinase, M-type)
- HMGCR (3-hydroxy-3-methylglutaryl-CoA reductase)
- SLC25A37 (solute carrier family 25 member 37)
- NTHL1 (nth like DNA glycosylase 1)
- SMPD1 (sphingomyelin phosphodiesterase 1)
- NECTIN3 (nectin cell adhesion molecule 3)
- NDUFA12 (NADH:ubiquinone oxidoreductase subunit A12)
- MRPL13 (mitochondrial ribosomal protein L13)
- DPH1 (diphthamide biosynthesis 1)
- SDE2 (spliceosome associated SDE2)
- TWSG1 (twisted gastrulation BMP signaling modulator 1)
- NDUFS8 (NADH:ubiquinone oxidoreductase core subunit S8)
- DMD (dystrophin)
- UBIAD1 (UbiA prenyltransferase domain containing 1)
- MOCS1 (molybdenum cofactor synthesis 1)
- POLD1 (DNA polymerase delta 1, catalytic subunit)
- DUS4L (dihydrouridine synthase 4 like)
- USPL1 (ubiquitin specific peptidase like 1)
- WHR1 (winged helix repair factor 1)
- TOR3A (torsin family 3 member A)
- SDHC (succinate dehydrogenase complex subunit C)
- SLC19A2 (solute carrier family 19 member 2)
- ABCE1 (ATP binding cassette subfamily E member 1)
- DNAJB9 (DnaJ heat shock protein family (Hsp40) member B9)
- DDX11 (DEAD/H-box helicase 11)
- PSRC1 (proline and serine rich coiled-coil 1)
- F8 (coagulation factor VIII)
- ZNF623 (zinc finger protein 623)
- SLC39A8 (solute carrier family 39 member 8)
- SUSD1 (sushi domain containing 1)
- GLG1 (golgi glycoprotein 1)
- APOBEC3G (apolipoprotein B mRNA editing enzyme catalytic subunit 3G)
- CPN1 (carboxypeptidase N subunit 1)
- RPL36AL (ribosomal protein L36a like)
- NDUFS1 (NADH:ubiquinone oxidoreductase core subunit S1)
- MUTYH (mutY DNA glycosylase)
- NDUFA7 (NADH:ubiquinone oxidoreductase subunit A7)
- POLD3 (DNA polymerase delta 3, accessory subunit)
- POLR3G (RNA polymerase III subunit G)
- KMT2B (lysine methyltransferase 2B)
- ELP2 (elongator acetyltransferase complex subunit 2)
- PTPRB (protein tyrosine phosphatase receptor type B)
- JPT1 (Jupiter microtubule associated homolog 1)
- GABPB2 (GA binding protein transcription factor subunit beta 2)
- METTL17 (methyltransferase like 17)
- CYCS (cytochrome c, somatic)
- PBX3 (PBX homeobox 3)
- NDUFS4 (NADH:ubiquinone oxidoreductase subunit S4)
- SLC27A3 (solute carrier family 27 member 3)
- SLC67A1 (solute carrier family 67 member 1)
- TOR2A (torsin family 2 member A)
- POLD2 (DNA polymerase delta 2, accessory subunit)
- KRTCAP3 (keratinocyte associated protein 3)
- SIL1 (SIL1 nucleotide exchange factor)
- NDUFV2 (NADH:ubiquinone oxidoreductase core subunit V2)
- SLC6A17 (solute carrier family 6 member 17)
- MRPS18C (mitochondrial ribosomal protein S18C)
- ZNF729 (zinc finger protein 729)
- TFAP2E (transcription factor AP-2 epsilon)
- ASAH1 (N-acylsphingosine amidohydrolase 1)
- FAT4 (FAT atypical cadherin 4)
- ZNF584 (zinc finger protein 584)
- SAMD12 (sterile alpha motif domain containing 12)
- ERCC2 (ERCC excision repair 2, TFIIH core complex helicase subunit)
- CISD1 (CDGSH iron sulfur domain 1)
- NDUFV1 (NADH:ubiquinone oxidoreductase core subunit V1)
- PLEKHG4 (pleckstrin homology and RhoGEF domain containing G4)
- ALDOA (aldolase, fructose-bisphosphate A)
- TTLL4 (tubulin tyrosine ligase like 4)
- FDX1 (ferredoxin 1)
- FURIN (furin, paired basic amino acid cleaving enzyme)
- CINP (cyclin dependent kinase 2 interacting protein)
- ENPP4 (ectonucleotide pyrophosphatase/phosphodiesterase 4)
- LIAS (lipoic acid synthetase)
- DUSP9 (dual specificity phosphatase 9)
- ASIC1 (acid sensing ion channel subunit 1)
- ZNF431 (zinc finger protein 431)
- YY1AP1 (YY1 associated protein 1)
- ZNF787 (zinc finger protein 787)
- TMEM128 (transmembrane protein 128)
- NAAA (N-acylethanolamine acid amidase)
- CDK5RAP1 (CDK5RAP1 mitochondrial tRNA methylthiotransferase)
- ELP3 (elongator acetyltransferase complex subunit 3)
- PALM3 (paralemmin 3)
- POFUT4 (protein O-fucosyltransferase 4)
- ZNF624 (zinc finger protein 624)
- MRPS18A (mitochondrial ribosomal protein S18A)
- CIAO3 (cytosolic iron-sulfur assembly component 3)
- NDUFA13 (NADH:ubiquinone oxidoreductase subunit A13)
- OXNAD1 (oxidoreductase NAD binding domain containing 1)
- FAT2 (FAT atypical cadherin 2)
- NDUFS5 (NADH:ubiquinone oxidoreductase subunit S5)
- UBXN2A (UBX domain protein 2A)
- MRPL35 (mitochondrial ribosomal protein L35)
- NKAPD1 (NKAP domain containing 1)
- AHR (aryl hydrocarbon receptor)
- MED8 (mediator complex subunit 8)
